Gene list: GSE213588 8 V 5 TRAMETINIB HUMAN
Species: Homo sapiens
Database: Enrichr library RummaGEO DrugPerturbations 2025
Study: GSE213588
Set type: genes differentially expressed after treatment with a drug or compound
Resource: https://rummageo.com/

Up-regulated or higher (757):
ATP9B, SNCB, TAPBPL, KNDC1, DHRS3, TPCN2, PRKAB1, DOCK6, EPDR1, CRYAB, TYW1B, ATF4, TATDN1, MYL9, ADARB1, DHX9, CALCOCO1, CFAP61, ZZEF1, PADI2, ZNF185, ZNF384, AP5Z1, TOM1L2, PTK2B,
BEND6, H2AC6, TESK2, MLYCD, STING1, DNAJC25, SIRT5, ALDH3B1, SLC7A8, SNX1, TMEM117, ARHGAP39, TBX3, TSEN2, EFHC1, ADSS1, PCSK6, NBPF10, RBMX, EIF4A2, ZNF76, SCARF2, C1orf21, LOC102724560, TUBB4A,
CBX7, ARID4B, ODAD4, KLHL41, NANOS1, H2BC21, DSTYK, MEGF8, TUBB2B, CYGB, NYNRIN, TMEM8B, SYNPO, LAMC3, CPM, ACACB, PAQR8, TINCR, CLTCL1, METAP1, HSPA2, ARRDC3, MT1E, PTEN, PNRC1,
AZIN2, NEK9, MAP1LC3A, GSTA4, ABCA3, SCPEP1, SYCE1, ABCC2, FZR1, TSPAN7, FBXO6, ULK2, MAGED2, MYLIP, IFT140, NBPF11, DLL3, SESN2, ID2, PLTP, C1orf50, KDR, MYO15B, HOXD1, TTC3,
N4BP2L1, GAL3ST4, VPS11, RFTN2, F8, PCDH1, SELENBP1, SPMIP4, NINL, PROK2, UIMC1, FBXO38, NOL8, PLXNB1, KRTAP11-1, HINFP, LARP6, MOK, SCYL3, ASRGL1, COL2A1, LRRTM4, PAX3, MYO18A, ARHGEF10L,
ENTREP1, DCP1B, SLC27A1, PXMP2, MYH7B, SMOX, HNRNPLL, SOX13, STAG3, PHYKPL, DNASE1, DERA, CD22, PNKD, SPEG, TMCC2, TERT, TMEM86A, CORO2B, PNMA8A, ZNF383, FBXW4, ELFN1, FSCN1, EHHADH,
GMPR, SGCD, GPHRA, SLC7A6OS, HMGXB3, ZNF367, SHROOM1, AP3S2, VILL, FGGY, RTP4, ZNF554, SPON2, PRICKLE1, OSBPL9, NFRKB, FAM114A2, BCL2A1, TOP3B, ZNF274, JUP, PREX1, NRBP2, CLEC2D, SPACA9,
LOXL2, TSNARE1, HAS2, PACS1, OPLAH, PLCG1, MCCC1, SLC9A8, RBM14-RBM4, MAN2B2, FBLN2, RGS11, AS3MT, H1-0, BTBD10, APOBEC3G, GCNT2, ADAMTS13, ITFG2, HACD3, PIR, XYLT1, R3HDM2, MCF2L, SLC4A3,
EPHB4, ARHGEF17, HSD17B11, PARP11, OBSL1, SZT2, HOMER2, PYROXD2, TJP2, SYK, ALDH1A1, KIAA1755, GRAMD2B, STK32A, MDM2, WHAMM, DNAI4, PCSK1N, B4GALNT3, TBC1D17, GIPC3, HRH2, TMEM255A, AEBP1, SEMA7A,
CYP2E1, GABARAPL1, PRRT2, ABHD4, RHOQ, NFATC4, LOXL4, TTC38, SLC13A3, MPP3, ZNF862, GSTM1, CDH19, PRAME, RBM39, ARMC9, SOX4, PDCD4, HLA-E, COL11A2, RAB40B, NMRK1, BCAN, NSG1, ANKMY1,
PAPSS1, THBS3, LGI3, SDC4, RRAGB, SGK3, ADCY2, TMOD1, MAPK8IP2, GLMN, EPB41L1, C19orf12, DDR1, GNAS, H2BC5, CXXC5, SH3PXD2A, NDUFAF6, PIGG, INPP5B, HERC5, RRBP1, XG, SETD4, SLC5A10,
USP40, PARP6, NLRX1, CLHC1, MAN2A2, RCAN2, ZSCAN18, DCAKD, HOXB13, KATNIP, ZNF251, FLRT1, H6PD, PMS2, PKDCC, MYO15A, GGT7, HIBADH, SIRPA, HDAC5, CXorf38, STAT6, TMEM260, TFAP2A, RGS20,
GTPBP1, SH3BGRL, CUL9, MYH3, CEACAM1, TRPM1, RAB38, CCDC120, CARD14, ST13, TRO, DTX4, MFGE8, TXNRD3, LRRC75B, FAXDC2, PKNOX2, FBLN1, SIN3B, PNPLA3, NAIP, SULF2, CDKN2AIP, CHD3, TM7SF3,
NPIPB5, RNF13, PCDHGA12, ERMARD, CORIN, RNF14, C4A, NATD1, DENND3, RNF170, WIPF3, GPNMB, ARMH4, KIAA0513, CLIP3, PRMT2, GSC, SLC29A2, CENPV, ZNF423, EFHD1, NOG, TSPYL2, C1S, DRC4,
MATN2, TBC1D2B, MX2, KSR1, WNK4, MPZ, TRIT1, C1D, SCAMP4, ANGPTL7, GDPD5, MYO1D, POFUT2, TUBGCP6, LYSMD4, CLEC4F, CCDC191, PRRX2, SIDT2, ZNF276, TFEB, CCN5, BPHL, LMF1, NME5,
NBPF26, SCD, UNC5CL, MDK, FGFR3, FLNC, EPHX2, ZFAND3, ARHGAP31, RGS3, GEMIN8, PTTG1IP, ZNF671, IL17RA, GLB1L, DTX3, ARMCX4, PIK3IP1, DHX29, TMEM215, SLC38A1, HSD17B14, TSPYL5, SCUBE2, CCDC146,
WFDC1, ZC3H6, ACAD10, UBFD1, LRRC39, SLC16A5, MAU2, RAB4A, ARSD, YPEL1, COX18, C14orf132, TSC22D3, A2M, RUFY1, ZNF595, DNAJC18, SREBF2, ETNK2, FAM174B, IRF4, PHACTR1, SLC12A7, ASPA, HTR2B,
FASN, ASMTL, PEX6, SCRN1, ING4, SPATA22, EPB41, HEXD, SLC4A5, ARHGEF25, TTC21A, ANPEP, ANKRD23, ABCC10, ADAMTS7, SSH3, ACSS2, PTCD2, FBXL2, YPEL3, TANGO2, KDM2A, CDK18, BMERB1, FAM117A,
TYR, CD36, CUL7, CYP39A1, PRMT7, PTK7, MGP, LRP3, PLXNB2, STAT2, KRTAP19-1, EGLN3, ZFP41, CDH15, ECHDC2, OR3A2, LMBR1, ADGRA2, SORCS1, SIAE, GSTM2, VIPAS39, ACSF2, RHPN1, ANKMY2,
HLA-DMA, IFFO1, THNSL2, NIPAL2, FAM149B1, GPC4, SLC9A1, MBD6, P2RX7, SPATA18, THEM4, HELZ2, ARMH3, KRABD3, BBS1, APBB3, ADGRL1, QPRT, CTSF, ACAN, NEK8, SLC24A1, KREMEN1, MIMS2, JAK3,
CAND2, MTSS2, SLC25A37, MTA3, OBSCN, CCDC8, CSPP1, ARHGEF3, SLC44A2, RNF207, BBC3, HBP1, PTP4A3, DHX58, KDM4A, COL6A2, EOMES, RASGRP3, RANBP10, STXBP6, SNRNP48, GNG7, NTN1, MYH10, PCNT,
SNAI2, PXDN, BRD2, VEGFD, PRDM7, COQ8A, ADAMTSL4, TARS3, TTLL3, HPGD, ZDHHC3, RAD50, EDNRB, KIF26B, MYOZ1, CTSO, CLU, C2orf72, CDHR1, CERS4, RGS1, ID4, ACAD11, TECPR2, STK4,
MNMIP1, GALNT3, XPC, PCDHGC3, RIMKLB, NT5C2, ZNF558, CCDC154, SRGAP2, PLP1, TEP1, CLCN6, TGFBR2, RBMS3, MXI1, USP35, ZNF418, GABBR1, CNTN6, ZNF362, RAB3D, DPYSL4, FBXL8, BMF, CNNM1,
ACOT11, ERCC5, SLC2A10, IP6K3, IFT172, ABLIM3, PITPNM1, YBEY, TSNAXIP1, CRBN, MCAM, FCHSD1, LRRC23, SLC18B1, NEK11, APOD, ZNF517, ADGRB1, NPIPB3, LPIN3, PTPRU, GPR143, LAYN, NAPB, SYNGR1,
CTHRC1, SLC22A17, TYW5, TNS1, TNS3, TULP3, CPXM2, PCSK4, RANBP17, HOGA1, ST6GAL1, FBXO17, CCDC149, CASKIN1, PBX4, CRB1, ZNF213, CPNE1, PDE4DIP, PRELP, BHLHE41, CDC42EP4, SETDB1, DPP4, WDR91,
TUFT1, GTF2IRD2B, LIMK2, PELI3, ALDH6A1, MICAL1, METTL22, CDPF1, KIF26A, GYG2, XPNPEP3, JAG2, HLA-DRA, EVA1A, PAPLN, DLGAP4, P3H2, ROBO3, SLC16A4, COL6A1, MAPK8IP3, AKAP17A, TTC12, GPRC5B, BBS2,
MMP24, SLC40A1, EZH1, MLPH, POLM, MLANA, CITED1, FMOD, NVL, KIZ, BBS5, COL15A1, KIAA1614, RAP1GAP, ADAMTS2, CD74, ADIPOR2, SYNPR, APOBEC3F, ALDH2, BEX4, HDAC11, MTHFR, CCNG1, SMARCA1,
AMOTL2, BBS4, ADPRM, WDR59, SMG7, HOXB4, PLA2G6, SMAD6, CMBL, CDC42BPG, NLRP4, CEMIP, MYOC, ARRDC4, DNAJA4, OGDHL, SLC38A6, SCIN, HDAC6, HOXB2, PROC, GPRASP2, MAP2K5, PDLIM3, ZNF335,
UFSP2, CD200, ADHFE1, ANO4, GRIN2D, DACT1, TRPV2, BCL2L13, KIF7, CYTH3, INTS13, MRPL44, PPM1K, DKK3, NMNAT1, TMEM140, MCM3AP, SEMA6C, TRPM4, TLCD2, KCNJ13, LYRM9, SYNGAP1, BLMH, SRSF6,
RIDA, DIPK1C, ERMAP, PLEKHG5, LRRC37A2, CAPN12, TAF1D, KLC4, RAD52, SEZ6L2, CRYL1, SH3BP4, ABCD4, YPEL5, IL17D, PPP1R21, MX1, RASGEF1A, RBM4, NPIPB11, POLGARF, BCKDHA, USP48, MSN, C8orf33,
SPTBN2, PIK3R3, SLC25A23, SPARC, HABP4, JADE2, CLCNKA

Down-regulated or lower (1429):
ABCE1, ABCG2, ABHD17C, ABRACL, ACLY, ACOT7, ACSL3, ACTG1, ACTL6A, ACTN1, ACTN4, ACYP1, ADAMTS1, ADAT3, ADCY1, ADCY7, ADCY8, ADGRE5, ADGRG6, ADISSP, ADNP2, ADO, ADORA2B, AEN, AFTPH,
AGFG1, AGPAT5, AHNAK2, AHR, AHSA1, AIFM2, AIMP2, AK4, AKAP1, AKR1B1, AKT1, ALDOC, ALKBH2, ALYREF, ANAPC15, ANAPC5, ANAPC7, ANGPTL2, ANLN, ANO7, ANXA1, ANXA7, AP1B1, API5, APMAP,
APOBEC3B, APOLD1, APP, ARFGEF3, ARHGAP11A, ARHGAP18, ARHGAP19, ARHGDIA, ARHGEF39, ARL2BP, ARL6IP1, ARPC5L, ARPP21, ARSG, ASF1B, ATAD2, ATAD5, ATL3, ATP1B3, ATP5PB, ATP5PD, ATP6V0C, ATP6V0D2, ATP6V0E2, AURKA,
AURKB, AVPI1, AXL, B2M, B3GAT1, B3GNT5, B4GALNT4, B4GALT1, BAG3, BAG5, BAMBI, BANF1, BCL2, BCL2L12, BCL7A, BHLHE40, BICC1, BIN3, BIRC5, BLM, BLTP2, BNIP2, BNIP3, BOLA3, BORA,
BRCA1, BRI3BP, BRIP1, BRIX1, BRSK1, BTC, BTG3, BTN2A2, BUB1, BUB1B, BUB3, BZW2, C11orf58, C12orf75, C17orf58, C18orf54, C1orf115, C1QBP, C2CD3, C4orf46, C6orf120, C9orf40, CACNA1E, CACYBP, CADM1,
CADPS2, CALM2, CALU, CANT1, CAPN15, CAPN5, CAPZA1, CASKIN2, CAVIN1, CAVIN3, CAVIN4, CBX2, CBX3, CBX5, CCDC47, CCDC6, CCDC85B, CCN3, CCNA2, CCNB1, CCNB2, CCND1, CCND3, CCNE1, CCNE2,
CCNF, CCR1, CCT2, CCT3, CCT5, CCT6A, CD55, CD63, CD68, CDC123, CDC20, CDC25A, CDC45, CDC6, CDC7, CDCA2, CDCA3, CDCA4, CDCA5, CDCA7L, CDCA8, CDH2, CDK1, CDK2, CDK2AP1,
CDK8, CDKN2C, CDKN3, CDR2, CDR2L, CDT1, CEBPB, CEBPG, CEBPZ, CENPA, CENPE, CENPF, CENPK, CENPL, CENPN, CENPO, CENPU, CENPW, CEP128, CEP41, CEP55, CEP78, CEP85, CFAP298, CGAS,
CHAF1A, CHAF1B, CHAMP1, CHEK1, CHMP1B, CHN1, CHPT1, CHRM3, CHRNA5, CHST2, CHST6, CHURC1-FNTB, CIP2A, CISD2, CKAP2, CKAP2L, CKAP5, CKS1B, CKS2, CLDN12, CLDN23, CLPB, CLPTM1L, CLSPN, CMSS1,
CNN3, CNOT12, CNOT9, COA4, COL12A1, COL4A2, COL5A3, COMMD3-BMI1, COPRS, CORO1C, COX20, CPNE7, CREB5, CREG1, CREM, CRKL, CRLF1, CRY1, CS, CSE1L, CSNK1E, CSTF2T, CTAG2, CTBP1, CTBP2,
CTNNB1, CTPS1, CTSB, CTSC, CTTN, CUL4A, CXADR, CXXC1, CYB5B, CYB5R2, CYCS, CYFIP2, CYP1B1, CYRIB, DAAM2, DAB2, DAZAP2, DBF4, DCAF7, DCBLD2, DCK, DCLRE1B, DCTPP1, DDAH1, DDIT4,
DDX18, DDX20, DDX54, DDX56, DEGS1, DEK, DENR, DEPDC1, DEPDC1B, DFFA, DGCR8, DGKZ, DHCR24, DHCR7, DHDDS, DHFR, DHX30, DHX32, DHX34, DIAPH3, DKC1, DKK1, DLGAP5, DMTN, DNAAF5,
DNAJC10, DNAJC5, DNAJC9, DNER, DNMT1, DNTTIP2, DOLPP1, DONSON, DPEP2, DPF1, DPYSL3, DR1, DRAP1, DROSHA, DSCC1, DSG2, DTL, DTNA, DTYMK, DUSP14, DUSP4, DUSP5, DUSP6, DUT, DYNC2I2,
DYNLL2, DYNLT3, DYRK3, DZIP1, E2F1, ECHDC1, ECM1, ECT2, EEF1E1, EEF2KMT, EEIG1, EEPD1, EGR3, EHD2, EHD4, EID1, EIF1AD, EIF1AX, EIF2AK4, EIF3J, EIF4A1, EIF4E, EIF4EBP1, EIF4G1, EIF4H,
EIF5AL1, EIPR1, ELF4, ELOA, ELOVL6, ELOVL7, EMB, EMC1, EME1, EML1, EN2, ENG, ENO1, ENO2, ENPP1, ENPP4, ENTHD1, EPB41L2, EPHA4, ERCC6L, ERH, ERLIN1, ERO1A, ERP44, ESCO2,
ESD, ESPL1, ETF1, ETS2, ETV4, ETV5, EVI2B, EXO1, EXOSC2, EXOSC6, EXOSC8, EXOSC9, EXT2, EXTL2, EZR, F12, FAAP100, FABP5, FAM107B, FAM111A, FAM111B, FAM162A, FAM20C, FANCA, FANCD2,
FANCF, FANCI, FARSB, FBRSL1, FBXL16, FBXL7, FBXO5, FCMR, FEN1, FGFBP3, FGFR1, FGFRL1, FHOD1, FIGNL1, FJX1, FKBP1A, FKBP3, FLRT2, FMNL3, FOS, FOSL1, FOXM1, FOXRED2, FRMD4A, FRMD5,
FRRS1, FTSJ1, FUCA2, FURIN, FYN, FZD7, G3BP1, GABPB1, GABRA5, GABRB3, GALNT2, GANAB, GART, GAS1, GAS2L1, GASK1B, GATA6, GCH1, GDF11, GDI2, GEMIN4, GFM1, GFOD1, GFRA1, GGA3,
GGCT, GINS1, GINS2, GINS3, GINS4, GJB1, GLB1L2, GLE1, GLO1, GLTP, GLYAT, GMNN, GMPPB, GMPS, GNA12, GNAI2, GNAI3, GNB1, GNG10, GNG11, GNG5, GNL3, GNPDA1, GNPNAT1, GOLGA7B,
GOT2, GPAT3, GPATCH4, GPD2, GPN3, GPR180, GPR63, GPR85, GPRC5A, GPSM2, GPX1, GRB2, GRID1, GRPEL1, GRWD1, GSTO1, GTF3A, GTF3C6, GTPBP4, GTSE1, H2AX, H2AZ1, H2AZ2, H3-3B, H3-7,
HASPIN, HAT1, HAUS8, HDAC2, HELLS, HEXIM1, HIF1A, HIGD1A, HIRIP3, HJURP, HMGA1, HMGA2, HMGB1, HMGB2, HMGB3, HMGXB4, HMOX1, HNRNPAB, HNRNPD, HNRNPF, HNRNPR, HNRNPUL1, HOOK2, HOXC10, HPCAL1,
HPRT1, HRNR, HSD3B7, HSP90AA1, HSP90B1, HSPA14, HSPA1B, HSPA4L, HSPA5, HSPA8, HSPB8, HSPD1, HSPH1, HTATIP2, HYOU1, HYPK, ICMT, IDH3A, IER3, IER3IP1, IFI16, IFI27, IFI44, IFITM3, IFRD2,
IGF2R, IGFBP6, IGFBP7, IKBIP, IL6, ILF2, IMP4, IMPDH2, INAFM2, INCENP, INPP5F, INSIG1, IQCE, IRAK1, IRX2, IRX3, ISG20, ISM1, ISOC1, ITGA4, ITGA5, ITGA7, ITGB1, ITGB8, ITM2A,
ITM2B, ITPKA, ITPRIP, JAG1, JPT1, JPT2, KATNBL1, KCNAB2, KCNH8, KCP, KDELR2, KIAA0930, KIF11, KIF15, KIF18A, KIF18B, KIF1C, KIF20B, KIF22, KIF23, KIF2C, KIF4A, KIFBP, KIFC1, KITLG,
KLHL18, KLHL26, KMT5A, KNL1, KNSTRN, KPNA2, KPNA3, KPNB1, KRR1, KYNU, L1CAM, LACC1, LACTB, LAMA1, LAMP1, LARGE1, LARP4B, LBR, LCLAT1, LCMT2, LDHA, LDLRAD3, LEF1, LEO1, LETM1,
LGALS3BP, LHFPL6, LIMK1, LIN9, LITAF, LLGL2, LLPH, LMNB1, LMNB2, LMO4, LMTK1, LONRF3, LPCAT1, LPCAT4, LPL, LPXN, LRIG1, LRIG3, LRR1, LRRC20, LRRC59, LRRC8D, LRRFIP1, LSM12, LSM4,
LSM5, LTV1, LUM, LYAR, LYPD1, LYSMD2, LZTS1, MAD2L1, MAD2L1BP, MAFK, MANF, MAP2K3, MAP3K4, MAP4, MAPK1IP1L, MAPK4, MAPKAP1, MAPKAPK2, MAPKAPK3, MAPRE2, MARK2, MAT2A, MCM10, MCM3, MCM4,
MCM5, MCM6, MCM7, MCM8, MCMBP, MCUB, MECOM, MED27, MED4, MELK, MELTF, MERTK, MEST, METTL23, MEX3C, MFN2, MFSD2A, MFSD6, MGAT5B, MGLL, MICU2, MIDN, MIF4GD, MIMS1, MIS18A,
MKI67, MLEC, MLXIPL, MMD, MMP12, MMP2, MMP8, MNS1, MOCOS, MOGAT2, MPV17L2, MPZL1, MRM2, MRPL17, MRPL18, MRPL3, MRPL35, MRPL36, MRPL4, MRPL48, MRPL52, MRPL57, MRPL58, MRPS16, MRPS2,
MRPS26, MRPS30, MRTO4, MSANTD3, MSANTD3-TMEFF1, MSH2, MSH6, MT2A, MTA2, MTAP, MTCH2, MTFP1, MTFR2, MTHFD1, MTHFD2L, MTMR6, MTMR9, MVP, MXRA7, MYBBP1A, MYBL1, MYBL2, MYC, MYCBP2, MYL12A,
MYL12B, MYO19, MYO1E, MYO6, MZT1, NAA15, NAA50, NABP2, NACC1, NANOS3, NAP1L1, NAP1L4, NARS1, NASP, NAT10, NCALD, NCAPD3, NCAPG, NCAPG2, NCAPH, NCKIPSD, NCS1, NDC1, NDC80, NDN,
NDUFAF4, NDUFAF8, NECTIN1, NEDD4, NEDD4L, NEDD9, NEFL, NEFM, NEK2, NES, NETO2, NF2, NFATC2IP, NFIB, NHERF1, NHERF2, NHSL1, NIBAN2, NIFK, NIP7, NIPA1, NLGN4Y, NLRC5, NME1, NOL11,
NOLC1, NOP16, NOTCH1, NPC1, NPLOC4, NPPC, NPR2, NPTX2, NQO1, NR4A3, NRM, NRP1, NSD2, NSMCE3, NSMCE4A, NT5DC2, NUBP2, NUDT15, NUDT5, NUF2, NUP155, NUP188, NUP205, NUP35, NUP37,
NUP50, NUP58, NUP62, NUP85, NUP98, NUS1, NUSAP1, OAF, OAS3, OAT, OBI1, OGFRL1, OLFM1, OLFML2A, ORAI2, ORC6, OSBPL10, OSMR, P2RY1, P4HA1, PA2G4, PAEP, PAICS, PAIP1, PAPSS2,
PAQR4, PARD6G, PARP1, PARP2, PARP8, PAWR, PBDC1, PBK, PCBP1, PCDH17, PCDHB11, PCDHGA11, PCLAF, PCMT1, PCNA, PDCD2, PDCD5, PDCD6, PDE10A, PDE4B, PDF, PDIA3, PDIA4, PDIA6, PDK4,
PDXP, PDZD2, PERP, PET117, PFAS, PFDN2, PFKFB3, PFKFB4, PFKP, PFN1, PGAM4, PGAM5, PGAP4, PGK1, PGM1, PGP, PHF10, PHF19, PHLDA1, PHLDA2, PIGK, PIGW, PIM3, PIMREG, PITPNA,
PITPNB, PITPNC1, PITRM1, PKIA, PKIB, PKM, PKMYT1, PKN1, PKN3, PLA2G4A, PLAAT3, PLAT, PLAUR, PLCB1, PLEKHB2, PLEKHG4, PLK1, PLK4, PLOD1, PLP2, PLPP4, PLSCR1, PM20D2, PMAIP1, PMEPA1,
PMP2, PNLDC1, PNLIPRP3, PNPT1, POC1A, POLD1, POLD2, POLD3, POLDIP2, POLE, POLE2, POLE3, POLR1A, POLR1D, POLR1G, POLR2D, POLR3K, POMP, POP5, POPDC3, POTEF, POU3F2, PPA1, PPIF, PPIL1,
PPM1G, PPP1CC, PPP1R14B, PPP1R26, PPP5C, PPRC1, PPY, PRC1, PRDX3, PRKAR1A, PRMT2IP, PRMT3, PRMT5, PRMT6, PROCR, PROSER1, PROSER2, PRPF38B, PRPF4, PRPSAP1, PRR11, PRRC2A, PSAT1, PSMA1, PSMB3,
PSMC3IP, PSMC4, PSMC5, PSMD1, PSMD11, PSMD12, PSMD14, PSMD3, PSME3, PSMG3, PSRC1, PTBP1, PTGS2, PTPRE, PTTG1, PVR, PXDC1, PXK, PYGL, QPCT, QSOX2, RAB33A, RAB33B, RAB35, RAB5C,
RAB6A, RAB8A, RACGAP1, RAD18, RAD23B, RAD51, RAD51AP1, RAD51C, RAD51D, RAD54L, RAI1, RAN, RANBP1, RAP1GAP2, RASEF, RASIP1, RASSF7, RAVER1, RBBP8, RBFA, RBFOX2, RBM14-RBM4, RBM15B, RBM17, RBM8A,
RCAN1, RCC1, RCC2, RCN1, RECQL4, RELA, RELT, REPIN1, RETREG1, RFC2, RFC3, RFC4, RFC5, RFFL, RFLNB, RGPD2, RHEB, RHOA, RHOG, RIOX1, RIOX2, RMC1, RMI2, RNASE1, RNASEH2A,
RNASEH2B, RNASET2, RND3, RNF126, RNF145, RNF169, RNF182, RNF4, RNF6, RNFT2, RNGTT, RNMT, RNPS1, RPA3, RPF1, RPF2, RPN1, RPP25, RPP30, RPP38, RPS6KA2, RPSA, RRAD, RRM1, RRM2,
RRP9, RRS1, RSU1, RTKN2, RTN3, RTN4, RUVBL1, S100A6, SAC3D1, SACK1D, SACK1G, SALL1, SAPCD2, SAR1A, SASS6, SCARB1, SCCPDH, SCD5, SDC3, SDF2L1, SDHA, SEC11C, SEC14L3, SEC23B, SEH1L,
SEL1L3, SELENON, SEMA3B, SEMA4C, SEPHS1, SEPTIN9, SERPINB8, SERTM2, SET, SF3A1, SF3B2, SF3B4, SF3B6, SFT2D2, SFTPA2, SFXN1, SGO1, SGO2, SH2B3, SH3BP1, SH3PXD2B, SH3TC1, SHANK3, SHCBP1, SHMT1,
SHROOM2, SHTN1, SIGMAR1, SIPA1, SIX1, SKA1, SKA2, SKA3, SLAIN1, SLAMF9, SLBP, SLC16A3, SLC16A6, SLC1A5, SLC20A1, SLC22A23, SLC25A10, SLC25A15, SLC25A19, SLC25A21, SLC25A22, SLC25A25, SLC25A33, SLC2A1, SLC2A6,
SLC31A1, SLC35C1, SLC35F2, SLC37A2, SLC39A14, SLC39A6, SLC39A8, SLC43A3, SLC45A2, SLC45A3, SLC49A3, SLC5A8, SLC7A1, SLC7A4, SLCO3A1, SLCO4A1, SLITRK5, SMARCD1, SMARCD2, SMC3, SMC4, SMIM30, SMIM44, SNAP23, SNRNP25,
SNRPB2, SNRPD2, SNRPD3, SNRPG, SNRPN, SNTB1, SNW1, SNX10, SNX24, SNX3, SNX9, SOCS3, SOX2, SP140L, SPAG5, SPATA13, SPATA2, SPATS2L, SPC24, SPC25, SPCS2, SPHK1, SPINDOC, SPINK1, SPNS1,
SPRED1, SPRED2, SPRY2, SPRY4, SPRYD7, SRI, SRMS, SRP68, SRSF1, SRXN1, SSB, SSRP1, SSU72, ST6GALNAC3, ST6GALNAC4, STARD4, STC2, STEAP3, STIL, STK17A, STK17B, STK26, STK32B, STK39, STMN1,
STOX2, STX11, STX2, STX3, SUB1, SUGT1, SUMO2, SUN2, SUPT16H, SURF4, SYNCRIP, SYNGR2, SYNJ2, SYTL4, SYTL5, SYVN1, TAC4, TACC3, TAF13, TAF4, TAGLN2, TARS1, TBC1D16, TBC1D9, TBPL1,
TCF19, TCHP, TCIRG1, TCN1, TCP1, TDRD3, TEDC1, TENT4A, TEX2, TFDP1, TFRC, TGFBI, THAP12, THBD, THBS2, THOP1, TIFA, TIMELESS, TIMMDC1, TIMP2, TIMP3, TIPE1, TIPIN, TK1, TLCD3A,
TLCD4, TLE4, TLNRD1, TLR6, TM4SF1, TM9SF2, TMA7, TMBIM6, TMC6, TMED2, TMEM138, TMEM158, TMEM168, TMEM185B, TMEM201, TMEM223, TMEM38B, TMEM45A, TMEM97, TMPO, TMSB4X, TMTC4, TMX4, TNFRSF11A, TNFRSF12A,
TNFRSF19, TNNC1, TOMM40, TOMM5, TOP2A, TOR4A, TOX2, TPD52, TPGS2, TPM3, TPM4, TPPP, TPST1, TPX2, TRABD2A, TRAF3, TRAF3IP2, TRAIP, TRIM44, TRIM62, TRIM65, TRIP13, TRMT6, TROAP, TRPS1,
TRPV4, TSEN54, TSHZ3, TSLIG3B, TSR1, TTC5, TTF2, TTK, TTL, TTYH3, TUBA1A, TUBA1B, TUBA1C, TUBB, TUBB3, TUBB4B, TUBB6, TUBG1, TUSC3, TXN2, TXNDC5, TXNL4A, TXNRD1, TYMS, U2AF2,
UBALD2, UBAP1L, UBASH3B, UBE2C, UBE2J2, UBE2L3, UBE2N, UBE2S, UBE2T, UBR7, UCK2, UCN2, UFM1, UGT8, UHRF1, UNC13D, UNK, UQCC2, UQCC3, USP1, USP14, USP32, USP36, USP48, USP6NL,
UTP11, UTP20, UVRAG, UXS1, VAPA, VCF1, VDAC1, VDR, VGF, VKORC1, VOPP1, VPS26A, VPS29, VPS37B, VPS72, VRK1, WDR1, WDR54, WDR72, WDR76, WDR77, WIPI1, WLS, WNT9A, WSB2,
WTAP, WWC1, XBP1, XRCC2, XRCC3, XRCC5, YBX1, YWHAE, YWHAG, YWHAH, YWHAZ, ZBED3, ZBTB7A, ZC3H13, ZC3HAV1, ZDHHC13, ZDHHC5, ZFP91, ZMYND19, ZNF107, ZNF22, ZNF367, ZNF503, ZNF888, ZNRF3,
ZSCAN23, ZWILCH, ZWINT, ZYX
